Organism: Homo sapiens
Source: Enrichr library LINCS L1000 Chem Pert
Set type: genes differentially expressed after treatment with a drug or compound
Resource: https://clue.io/

Up-regulated or higher (58):
- ARHGAP26 (Rho GTPase activating protein 26)
- ALMS1 (ALMS1 centrosome and basal body associated protein)
- PPFIBP2 (PPFIB scaffold protein 2)
- CASKIN2 (CASK interacting protein 2)
- RBM15B (RNA binding motif protein 15B)
- ARHGAP35 (Rho GTPase activating protein 35)
- CDHR1 (cadherin related family member 1)
- HNRNPA3 (heterogeneous nuclear ribonucleoprotein A3)
- AAK1 (AP2 associated kinase 1)
- RETREG2 (reticulophagy regulator family member 2)
- TRIM13 (tripartite motif containing 13)
- ERLIN1 (ER lipid raft associated 1)
- ADAM10 (ADAM metallopeptidase domain 10)
- CENPN (centromere protein N)
- RBCK1 (RANBP2-type and C3HC4-type zinc finger containing 1)
- BAHCC1 (BAH domain and coiled-coil containing 1)
- EPOR (erythropoietin receptor)
- CYP2J2 (cytochrome P450 family 2 subfamily J member 2)
- MAP4K5 (mitogen-activated protein kinase kinase kinase kinase 5)
- CD40 (CD40 molecule)
- PKP3 (plakophilin 3)
- RPAP1 (RNA polymerase II associated protein 1)
- ELOC (elongin C)
- ACO2 (aconitase 2)
- P2RY14 (purinergic receptor P2Y14)
- C2CD5 (C2 calcium dependent domain containing 5)
- JUN (Jun proto-oncogene, AP-1 transcription factor subunit)
- NPAS1 (neuronal PAS domain protein 1)
- FBXO9 (F-box protein 9)
- LDLRAP1 (low density lipoprotein receptor adaptor protein 1)
- ASMT (acetylserotonin O-methyltransferase)
- GRID2 (glutamate ionotropic receptor delta type subunit 2)
- ATP6V0E1 (ATPase H+ transporting V0 subunit e1)
- P2RY2 (purinergic receptor P2Y2)
- TAF6 (TATA-box binding protein associated factor 6)
- LSM14A (LSM14A mRNA processing body assembly factor)
- MRPL24 (mitochondrial ribosomal protein L24)
- XK (X-linked Kx blood group antigen, Kell and VPS13A binding protein)
- CD4 (CD4 molecule)
- ASRGL1 (asparaginase and isoaspartyl peptidase 1)
- XPNPEP2 (X-prolyl aminopeptidase 2)
- ATP8A1 (ATPase phospholipid transporting 8A1)
- MAIP1 (matrix AAA peptidase interacting protein 1)
- AK2 (adenylate kinase 2)
- IDH3A (isocitrate dehydrogenase (NAD(+)) 3 catalytic subunit alpha)
- MNAT1 (MNAT1 component of CDK activating kinase)
- APOA1 (apolipoprotein A1)
- HTR3A (5-hydroxytryptamine receptor 3A)
- C6orf62 (chromosome 6 open reading frame 62)
- PNOC (prepronociceptin)
- PPIA (peptidylprolyl isomerase A)
- NPAS2 (neuronal PAS domain protein 2)
- HAB1
- HDC (histidine decarboxylase)
- AOX1 (aldehyde oxidase 1)
- NRG1 (neuregulin 1)
- ECD (ecdysoneless cell cycle regulator)
- DECR1 (2,4-dienoyl-CoA reductase 1)

Down-regulated or lower (26):
- CCL5 (C-C motif chemokine ligand 5)
- CHMP6 (charged multivesicular body protein 6)
- ALDH3B1 (aldehyde dehydrogenase 3 family member B1)
- ASPN (asporin)
- BMAL1 (basic helix-loop-helix ARNT like 1)
- ATXN10 (ataxin 10)
- GTF3C3 (general transcription factor IIIC subunit 3)
- CIB2 (calcium and integrin binding family member 2)
- ZNF83 (zinc finger protein 83)
- KNG1 (kininogen 1)
- ESRRA (estrogen related receptor alpha)
- PRKCI (protein kinase C iota)
- XBP1 (X-box binding protein 1)
- CENPC (centromere protein C)
- OXA1L (OXA1L mitochondrial inner membrane insertase)
- HFE (homeostatic iron regulator)
- AQP1 (aquaporin 1 (Colton blood group))
- KIF14 (kinesin family member 14)
- EML3 (EMAP like 3)
- PRB1 (proline rich protein BstNI subfamily 1)
- BCR (BCR activator of RhoGEF and GTPase)
- ZNF821 (zinc finger protein 821)
- AP1M2 (adaptor related protein complex 1 subunit mu 2)
- BSPRY (B-box and SPRY domain containing)
- FZD7 (frizzled class receptor 7)
- CLDN7 (claudin 7)

Gene list: CPC004 HA1E 6H-cgp 57380-10.0
